Organism: Homo sapiens
Source: CM4AI KOLF21J CRISPRi Gene Perturbation Atlas, Harmonizome

Up-regulated genes (243):
RTP3, TMEM87A, GALP, GREM2, AJM1, MAGEB17, PSCA, NWD2, GATA3, EDN2, MYOCOS, KLHDC2, CBLIF, CBX8, ETV2, ADAM7, RRH, YIPF1, ADCY4, SPATA16, MYZAP, PLN, ISL1, CFAP100, PATE4,
CSAD, OR1C1, SH2D6, S100P, AUTS2, SLC39A12, P2RY6, ARRB2, MYH3, DCT, NUTM2D, CNTN6, TAS2R5, JPH2, POF1B, FCN1, CLXN, ADAM18, AHSG, LY6G6D, COL20A1, STAB2, RERGL, FLNC, PGR,
ANKS4B, C18orf63, NTN5, ACOT4, CHL1, CLEC20A, SCOC, PCDHGA5, CFAP157, TDO2, RC3H2, ERICH6B, SLC6A13, MYEOV, LTB4R2, ACRBP, TMEM63C, TREML4, IL5RA, POU3F3, CPHXL, CXCL16, TSPAN19, PID1, LYNX1,
IDI2, PIP5K1B, CCER2, FZD1, NECTIN4, C2CD4B, KCNU1, HEG1, OPALIN, TAF7L, OR13G1, ANKRD55, APOH, STX18, TSHZ1, FBXL22, TWNK, TTC16, HCRTR2, CCN6, PDZRN4, PPP5C, EMCN, ABCB11, RNF224,
OSBPL8, GPR4, EGR3, CLIP3, TPTE, PGA5, KLHL26, KCNS2, PAIP2, ATRN, TGM2, CTSS, CXCL2, CALML6, TMEM270, CD22, CFAP47, PRAP1, ENDOU, RAMACL, FIBIN, MIXL1, CYP4A11, MLANA, GJA9,
PCDHB8, SLC8B1, CAPS, OR6C74, LCN15, CYBB, EPX, IL36R, TRIM41, C9orf50, PKN1, RBM44, BEST3, PBOV1, DMRTC1, GNLY, COL22A1, MYO7B, BMP8B, C8orf76, TMEM132E, DGAT2L6, ERVH48-1, IGSF10, NPIPA9,
TUBA3D, ART1, POMZP3, TRAF3IP3, TBR1, ATP2A3, CNR2, GABRA4, SH2D1B, ERFL, ELAVL4, ZNF98, AZGP1, ANKRD34A, CATSPERZ, THBD, CD1C, GPBAR1, IL21R, CD28, PNKD, SPINK1, CD160, CHRNA6, NDRG1,
HMX3, TUBB, POLR1E, AIRE, PTPN11, POLR2E, TEX101, PCDHB13, PARP3, C19orf25, ASB9, BMP3, APOC2, CLEC3A, PCDHB4, TLR6, LRRC19, SHOX2, IBSP, ITK, PROP1, CACNG3, VWC2, PCDHGA9, MAPK11,
ANXA8, SCRT1, GRAPL, ALAS2, GCM1, B3GNT9, PPP1R36, OVOL3, CCDC17, DAW1, TMPPE, SCAND3, FEZF2, ADAD2, ALDH1L1, FGF13, NANOS2, BTN1A1, SAMD11, AEBP1, NACA2, CCDC83, KCNAB1, CLIC5, EDA,
ADGRG1, RASAL3, CELSR3, SLC5A4, HES7, TBC1D3I, SERPINB8, TNFSF15, RIPOR1, TM4SF1, RBM23, CEBPE, MARCO, GNG13, TPPP, ASCL5, INAFM1, THEM4

Silenced gene: ZNF57
